Organism: Homo sapiens
Source: Enrichr library RNAseq Automatic GEO Signatures Human
Set type: genes differentially expressed between conditions of a GEO RNA-seq study

Up-regulated or higher (250):
TTC1, TOMM34, QRICH2, ID1, SRPRB, CHORDC1, HERPUD1, FOSL1, MIA2, PSAT1, SLFN5, TGFA, ANPEP, PANX1, ALS2, NUDC, MDM2, DNAJB1, PSMD11, CYP51A1, FAM194C, ARHGAP25, HSPA4L, MRPL18, OSBPL6,
EIF5, NIBAN1, CCPG1, TNC, XPNPEP3, COTL1, MAP1LC3B, TUBB2A, GRPEL1, TSPYL2, JMJD6, SEPHS2, UBASH3B, SLC20A1, EIF5A2, KCMF1, HSPH1, MTHFD2, ABLIM3, MARCHF4, FAS, CLGN, SLC1A4, CCN2, SLTM,
UNC13A, RBAK, ANKEF1, ZNF432, EIF1, HSPB8, TIMM17A, DCTN4, EPS8, PGM3, STC2, SLCO2A1, SLC31A1, DGKE, SPATS2L, IL7R, TRIM36, TMED5, RP11-443P15.2, UPP1, CFAP70, SLC7A11, AAK1, MFAP3L, BRF2,
RRM2B, DYNC1LI1, ZNF426, EPGN, SGTB, NSDHL, AP3B2, ASNS, CBLL1, NPC1, PRPF3, MED10, CPEB4, NEIL2, FAM91A1, CANX, SWI5, HKDC1, STIP1, ETV5, IGFBP3, RIOK3, SELENOS, BZW1, CAVIN3,
DNAJB6, PSMC2, GPATCH2L, MSMO1, SOCS2, CACYBP, CAPN2, GFPT1, POLE4, PEA15, MCFD2, RNF216P1, GOT1, NT5E, ZNF473, GBP3, MYO5A, HSPA1A, PSMD12, MXD1, HSPA13, RP11-611O2.3, ZNF410, SLC30A1, RAD51C,
TXNL4B, AHSA1, SRXN1, CLDN1, HSP90AA1, PAPPA2, SYNE1, GPR158, SEC11C, CH507-9B2.4, PMAIP1, HSPD1, RP11-467J12.4, HSPA1B, SEC61G, RND3, BUD31, PPP1R15A, CSF2RA, ESRP1, TMEM209, ERRFI1, DMGDH, MT2A, HSP90B1,
LINC02693, AATF, TUFT1, HSPA6, SLC12A2, UTP14C, LRIF1, DNAJB4, LARP4, NSFL1C, SERPINE2, DNAJC3, HSPA5, FAM167A, PMP22, KCND1, PSMD14, TRIM2, ZFR, ANXA5, ZFAND2A, CNIH1, GOLT1B, OSGIN1, HMGCR,
LAMP3, SPRY4, SQLE, HMGCS1, CMKLR2, HSD17B3, KPNA4, ATF5, GALR2, TASOR2, HCLS1, SSR3, ATF3, SQSTM1, PITRM1, CDC6, CCND1, MICA, EFNB2, HMOX1, TUBB3, SPOCK1, ZBTB37, LY6K, DDIT3,
GADD45A, DHRS2, WARS1, E2F7, PHLDA1, TTC4, SLC10A5, FKBP14, MAPK6, RNF6, SPX, AZI2, MICB, ATP6V1G1, IDI1, PSMC6, HRH1, DNAJB9, GARS1, PCSK9, PDRG1, HSPA8, YIPF5, YRDC, APOL2,
PSMC1P1, PPID, CBR3, SPTAN1, NGRN, RAPH1, AMOTL2, ARFGEF3, ODC1, CDKN1A, TMED7-TICAM2, BRAP, KRT7, SEL1L, FGF2, CCDC62, EMP1, FBXW10, ARRDC4, MAP1B, ARF4, ZNF622, PFKFB4, MALL, SRP68

Down-regulated or lower (250):
GAS1, CXCR4, PHLDB1, FAM78A, CTSF, LTBP1, ANXA8L1, IMPA2, SECTM1, WNT6, PGGHG, CORO6, MAN2C1, HLA-DRA, PC, SYNPO, PSD4, OLFML2A, SSBP3, COL7A1, DTNA, CKMT1B, PXDN, MGAT3, NCCRP1,
ADAMTSL4, RORC, NAGA, NPTX1, ADSS1, TRAPPC9, CAMSAP3, DHTKD1, FHL1, LHPP, FOXO6, TRABD2A, BMP1, ACCS, DAB2, BDKRB2, COBL, CFB, NBEAL2, FBXO2, HSPG2, GALNT2, NDRG2, ALS2CL, FZD10,
COL9A3, SLC46A1, ERGIC1, EMP2, MCAM, IFI30, ACKR3, CA11, SEC31B, PKDCC, CPE, TP73, SYT12, ACSF2, F11R, TBX3, CLCA2, ALDH3A1, PEX5, HIPK2, FBLN1, HSPA2, PZP, AGRN, RALGDS,
CRTC3, C1RL, CDC20P1, TLE6, RHOV, C1R, SLC6A6, DDR1, ERMP1, RHOBTB1, PRSS21, CLDN7, DES, SCARA5, LPCAT4, EXOC3L4, IFITM2, SCRN2, GRIP2, GSN, PRR5L, CACNA2D3, SCUBE1, PEBP1, ROGDI,
HR, B4GALT1, ALPI, ASIC1, NPY4R, SDK1, BASP1, ALPG, THRA, MRC2, MMP24OS, ARL6IP4, ANGPTL2, DNM1, ACBD4, CCDC9B, RIMS3, SLC29A1, PDE4A, PAFAH1B3, VTN, SVEP1, LPCAT3, UST, EFNA1,
NLRC5, EFR3B, SPINT1, NUP210, TIMP3, NICN1, IFITM1, ZNF467, LRP1, KSR1, C14orf132, OTUD7A, PDE3A, SLC25A35, ST6GAL1, ATF6B, CDK18, IFITM3, KLK5, CELSR2, GALT, FOLR1, CCN5, QPRT, PLCL1,
SIK1, PBXIP1, NSUN5P1, SPTSSA, CAMK1D, MAOB, SMPD3, TKT, MFAP5, AKR1B1, GALNT6, TNFSF10, STOM, TNS2, INHA, MIEN1, KYAT1, GSTK1, COMTD1, CRIP1, OGDHL, LGALS3BP, EEF2K, ASS1, ABCG1,
SLC25A23, ACADVL, CKMT1A, ALPP, SPARC, PPOX, CES1, PRMT7, HLA-DMA, RAB26, C1S, CD82, MTARC1, ANXA8, SYNGR1, STAC2, STXBP1, TMT1A, TNS1, SH3PXD2A, ADGRG1, C1QTNF6, PROCR, HES7, BAG1,
TRIM29, HLA-DMB, TNFAIP2, ABCA2, TFAP2A, DTX4, PAPLN, RNF123, SEPTIN3, ABC7-42404400C24.1, FA2H, AQP3, ARHGEF25, VWA5A, CHRD, NRBP2, ABCC3, LAMB2, SH3BP5, MSH5, CD37, C3, C11orf86, MAP3K12, NFKBIA,
SEMA3B, SORCS2, TINCR, MACROD1, GRB7, SELENBP1, LAMA5, KLF9, CTC1, MTSS1, S100A4, LGSN, CPS1, GCHFR, ATP8B4, CA12, TMCO6, NFATC4, CLTCL1, LY6D, MAMLD1, MUC1, ATG16L2, MMP28, LRP4

Gene list: Yap Tfcp2 Down-Regulated Liver GSE99313 2
Study: GSE99313
